Set: MIS12
Species: Homo sapiens
Database: Harmonizome dataset CM4AI KOLF21J CRISPRi Gene Perturbation Atlas
Description: MIS12 kinetochore complex component.  (NCBI Entrez Gene Database, 79003)
Set type: gene perturbation
Association: gene-gene perturbation associations by differential expression of gene A following perturbation of gene B
Measurement: gene expression by RNA-seq

Increased expression (298):
POU2AF3, NID2, WDR5B, TRIM72, AGFG2, BMP1, GFRA2, GRIN3B, FAT2, PTPRQ, RAG2, CD300LF, ADRA1D, CBX4, FTCD, IL1A, C6orf52, AKAP6, ZNF723, H4C13, SAXO4, SPMIP8, TRIM47, PTPRN, BTC,
TNFRSF6B, PCDHB9, MYL7, FOXA2, SOX18, CNTNAP4, UNC13C, RSPH1, PDZD7, CD1D, ADAMTS5, SLC22A16, NDRG1, HRH1, ABCC3, JOSD2, KIRREL2, ALK, PRR29, TRPC5OS, PDE6A, TXLNB, EQTN, FAM167A, OR2AG2,
SLC22A13, ADAMTSL5, PCDH8, SPINK14, COL15A1, FOXJ1, MS4A15, SLCO1B1, GDNF, S100A2, LRRIQ4, TTLL2, TDO2, CXCL2, SPRR1B, C6orf58, MID2, CBLC, CPLX4, ASB16, AKR1C1, DIRAS2, MYCT1, LGALS4, CEP19,
IL10RA, DLX4, CATSPERT, EOLA1, NSG2, VPS35L, QARS1, ALX4, MGAM, ZNF221, APOBEC3G, MYZAP, TMPRSS5, TMPRSS3, TMEM40, AP1G2, RTL9, SPACDR, ATP5MGL, SPMIP9, PRR20G, RPS21-DT, DUSP13B, CIMAP1B, PNMA8C,
H3C3, SEPTIN12, MEIOSIN, H2BW2, H2BW1, CHCT1, ITPRID1, ABCA9, HSH2D, SDR16C5, DEFB1, TUBA3D, C1orf87, TFPI, CACNA1G, MAP1LC3C, ZNF436, IZUMO4, CPNE9, NDUFS8, ECT2L, ZNF99, ZNF98, EDAR, HMCN1,
C3orf80, GDF9, NOXA1, LRRC72, RBM46, CDKN2A, PSME4, FAM186B, KCNT1, C1QL2, PDE1B, KCNAB2, OR2A12, DNASE2B, ARHGDIB, ARHGAP20, CAMK2B, PRM1, TMEM61, GOLGA6A, FBP2, F2RL2, ABTB1, SPINK8, CLEC4G,
HUS1B, HSD17B3, HSD17B1, CCDC183, LRRN3, SLC7A9, CDHR2, PCP2, CLIC2, DKKL1, EDN3, CEBPA, EFCAB5, DQX1, RSPH10B2, GRK4, CYP2C18, TPSB2, CLRN2, ANKRD65, GLOD5, HOGA1, SERPINA5, IL40, PCDH12,
MYLK4, LGALS14, MSMP, IGIP, NAT2, GLT8D1, ESPNL, NUCKS1, FAM151A, PCSK1, CCDC78, GOLGA8H, CCDC177, MZB1, CFAP126, RIBC2, FLRT3, C8orf89, PXMP2, RELN, ASTL, MSR1, KCNV1, VSTM1, PLCL1,
MORN5, OTOP2, OR4D1, AOAH, HSD11B1, IFI35, SIDT1, GPRC5D, CORIN, IRX1, PRG2, IFI27, CD3G, FGF16, ALDH1A3, ADGRF5, EYA4, OR14A16, NOS3, SMIM1, KCNK15, GPR179, LY6G5C, TMEM81, ANKRD7,
LPO, CD8A, TRPM2, NLRP1, EPO, PLGLB1, CCR10, ARL11, PDCD1, FGF9, C17orf78, ALDH8A1, CAV2, C17orf107, ARHGEF25, KCNK2, NGFR, PRPF6, PODN, TBC1D26, C5AR2, NOXRED1, ERP27, SH3BGRL2, NOA1,
GNAI2, ATP6V1E2, NTNG2, PSTPIP2, RPL5, JADE2, ADCYAP1R1, RPL7, RNPEP, SEC24D, ADAMTS1, ZNF83, HYAL2, CASTOR2, SKP1, MFN1, TYW3, ZC3H8, FAXC, GDAP1, TAP2, SLFN12, GCLC, GNG4, PSMC3,
TSGA10, TEAD3, OSTF1, STEAP1B, RLF, SEMA3F, ACTB, DKC1, VRK3, FANCE, IGFBP4, PAAF1, SKAP2, RPS24, SLC43A3, TYW1B, ATN1, MAPK8IP3, TARDBP, SERBP1, TAGLN, COMMD10, SFT2D3

Decreased expression (129):
GLYATL1, CUL7, RETREG1, PSTK, NEDD9, EFNA3, MYLK, FBXO34, LENG8, BCL2L2, LYSMD2, QSOX1, PNP, RTN2, CTCFL, VCPIP1, ACAT1, OGDHL, SGSM2, VPS37B, CNBD2, KDF1, TRIM52, DIAPH1, ANKRD49,
ANKMY1, MORN3, PLA2G15, EFCAB11, HENMT1, SUSD4, SLC2A11, TCF19, DAZL, ARHGAP6, RPRM, PPP1R17, ERFE, LRRTM4, ZNF408, TINCR, TNC, SERPINF2, LXN, PADI4, CYP2A13, ADH4, FAM43A, NAA80, H4C2,
LRRC3, MARCHF9, DAW1, GPHA2, CCNP, ZNG1F, TEX22, SLC45A1, DSC3, TRIM34, ZNF471, ZNF365, IBA57, IGSF22, F12, CRHR1, P2RY12, YPEL4, CIMAP2, TBX19, NUP62CL, SOD3, ATP5MC1, CCDC92B, NUDT1,
ETHE1, PYGL, PRPF8, ITGA3, DENND10, TRNAU1AP, CHGA, PRIMA1, LGALS3BP, BMP2K, ISG20L2, FLT4, ANKRD28, L3HYPDH, UMAD1, CLYBL, ZNF449, ZNF250, PGS1, PRKG1, INAVA, CLDN7, NHSL1, NBR1, PRKCD,
MORN4, UNKL, ZFAT, ATP6V1D, RER1, CNPY4, ENPEP, PRR3, HNF4G, MAPK10, MARS2, ZNF395, ANKRD16, ELN, TJP3, LASP1NB, ROBO3, DHRS13, PLPP2, SLC25A1, RBM26, CACNA1H, RNF208, ZNF138, PIAS4,
BLTP2, IQGAP1, MED10, WDR83
